CPC014 VCAP 24H-t5223000-10.0
Homo sapiens, Enrichr library LINCS L1000 Chem Pert

Set type: genes differentially expressed after treatment with a drug or compound
Resource: https://clue.io/

Up-regulated or higher (8):
- ZNF329 (zinc finger protein 329)
- CAPN10 (calpain 10)
- PLS1 (plastin 1)
- KCNMA1 (potassium calcium-activated channel subfamily M alpha 1)
- CASKIN2 (CASK interacting protein 2)
- APIP (APAF1 interacting protein)
- CBFA2T2 (CBFA2/RUNX1 partner transcriptional co-repressor 2)
- APOE (apolipoprotein E)

Down-regulated or lower (6):
- PTPRK (protein tyrosine phosphatase receptor type K)
- BECN1 (beclin 1)
- DUSP4 (dual specificity phosphatase 4)
- ME2 (malic enzyme 2)
- CDC25A (cell division cycle 25A)
- RAI14 (retinoic acid induced 14)
